# AD-66-NV75_10uM

Organism: Homo sapiens
Source: Harmonizome dataset NIBR DRUG-seq U2OS MoA Box Gene Expression Profiles
Set type: drug perturbation
Association: gene-drug perturbation associations by differential expression of gene following drug perturbation
Measurement: gene expression by RNA-seq

Dose=10uM, 3-amino-N-[4-[(3S)-3-aminopiperidin-1-yl]pyridin-3-yl]-6-(2,6-difluorophenyl)pyridine-2-carboxamide, Pim Kinase Inhibitors targeting PIM1, PIM2, PIM3 (Novartis, 24894053)

Increased expression (50):
- NPC2 (NPC intracellular cholesterol transporter 2)
- EEF1D (eukaryotic translation elongation factor 1 delta)
- LMBR1 (limb development membrane protein 1)
- MT2A (metallothionein 2A)
- BEST1 (bestrophin 1)
- EGFL7 (EGF like domain multiple 7)
- RPL37 (ribosomal protein L37)
- FDPS (farnesyl diphosphate synthase)
- FDFT1 (farnesyl-diphosphate farnesyltransferase 1)
- NOP53 (NOP53 ribosome biogenesis factor)
- FASN (fatty acid synthase)
- STX3 (syntaxin 3)
- DCDC2C (doublecortin domain containing 2C)
- MT1E (metallothionein 1E)
- HMGCS1 (3-hydroxy-3-methylglutaryl-CoA synthase 1)
- MTHFD1 (methylenetetrahydrofolate dehydrogenase, cyclohydrolase and formyltetrahydrofolate synthetase 1)
- COLEC11 (collectin subfamily member 11)
- KLHL29 (kelch like family member 29)
- TMEM97 (transmembrane protein 97)
- PHF14 (PHD finger protein 14)
- PPA1 (inorganic pyrophosphatase 1)
- IER5L (immediate early response 5 like)
- AVPI1 (arginine vasopressin induced 1)
- B4GALT5 (beta-1,4-galactosyltransferase 5)
- PLEKHO1 (pleckstrin homology domain containing O1)
- SH3D19 (SH3 domain containing 19)
- TTC9B (tetratricopeptide repeat domain 9B)
- RPL22 (ribosomal protein L22)
- TPST1 (tyrosylprotein sulfotransferase 1)
- ZFP36L1 (ZFP36 like 1 zinc finger CCCH-type)
- CEACAM19 (CEA cell adhesion molecule 19)
- SCD (stearoyl-CoA desaturase)
- SOAT2 (sterol O-acyltransferase 2)
- DUSP3 (dual specificity phosphatase 3)
- ERICH1 (glutamate rich 1)
- SYTL5 (synaptotagmin like 5)
- BCAP29 (B cell receptor associated protein 29)
- PSMD12 (proteasome 26S subunit, non-ATPase 12)
- CSTB (cystatin B)
- RPS28 (ribosomal protein S28)
- LPIN1 (lipin 1)
- INSIG1 (insulin induced gene 1)
- PPIC (peptidylprolyl isomerase C)
- EEA1 (early endosome antigen 1)
- S100A10 (S100 calcium binding protein A10)
- MSL2 (MSL complex subunit 2)
- SCG5 (secretogranin V)
- MUC2 (mucin 2, oligomeric mucus/gel-forming)
- FADS2 (fatty acid desaturase 2)
- TSPYL1 (TSPY like 1)

Decreased expression (1184):
NT5C3B, POLR2C, TARBP2, DHRS2, FUOM, ASL, CCDC102A, AGTRAP, HDHD5, KRTCAP2, C8orf33, ZNF410, WDR5, CHCHD6, PKMYT1, SACK1H, PRR14, MPLKIP, ZFAND3, COX20, MEPCE, COA3, SLC35D2, IMPDH1, SELENOH,
RHOG, SLC7A6, UQCR11, PSMD13, WDR73, TAGLN, ZNF580, NCSTN, ID1, CYREN, GET4, TNIP2, CDKN2D, POLD1, YIF1B, SELENOM, BRAT1, FAAP20, SMIM10L1, NR2F6, PDIA3, DDX49, HEBP1, NDUFV3, SVBP,
TRMT5, CDIP1, HAUS4, PNMA1, BUB1, BCL7B, NSMCE1, ABHD14A-ACY1, RSAD1, MRPL36, DRG2, PFDN1, FOXP1, TSPAN17, PRKAR2A, POLR3H, DUS2, ASAP1, KATNB1, VTA1, RAB15, RNASEH2C, SPRYD4, FBXL15, SLC25A26,
CPNE2, OXLD1, DDX56, KLHDC3, CBX5, HAPLN1, COQ5, LACTB, PSMC3, LARP1, INTS14, SRSF4, TSG101, TMEM98, ABCF2, SLC35A4, PTRH1, MAGEA6, EIF3G, RNF141, DTYMK, CCDC80, HNRNPD, SF3B5, EHD4,
PLK1, ASPHD2, SELENON, UNC45A, INTS1, RNF40, LMCD1, ATP5F1D, MRPL12, XPC, MFSD2B, MANEAL, ZNRD2, APEH, RHBDD3, KIF2C, NDUFB9, SUN2, CSRP1, TRIAP1, SLC7A5, MPHOSPH9, TIMM10, USP25, BIRC5,
GINS4, EDN2, TRIM28, PNKP, NFS1, NPM3, NCOA3, TEX261, ALKBH7, AK1, SLC5A6, ACTL6A, RAB34, PSMD3, MAGEA3, NUP54, EIF6, ZC3HAV1, HGH1, SGPL1, CYTL1, DNAJA1, SRP54, UBE2Q1, SNX1,
DUSP28, TPM1, GFER, GAMT, PEF1, IGBP1, CENPB, CCT7, KDELR2, JMJD7-PLA2G4B, UBE2J2, FAF2, NDUFB10, MAK16, VSTM1, CENPV, NDUFS6, COMMD3-BMI1, ESPL1, RBMS1, KCNN4, GPS2, SRSF9, TMEM256, UFC1,
SIVA1, CHMP6, PFKM, TAF7, PIGC, FBXO44, ATPAF2, TMEM185B, MAGI1, FAM91A1, LAP3, CPA4, SEMA3B, PPP1R11, TBCC, DHRS4L2, UBE2L3, ARHGEF1, BET1, LOX, TBL1XR1, CDCA8, EIF5AL1, ANKRD54, SNRPE,
ARHGAP1, SFPQ, NOAZFP, UQCC1, SERPINH1, HNRNPAB, ALKBH3, MECR, MIIP, FOXJ2, L1CAM, SPATS2L, PRPF40A, RNF220, IP6K1, MARCKSL1, PPP2CA, UNG, DRAP1, USP39, SLC25A1, INTS5, STK11, RABGGTA, PIM3,
DNAJA2, COA7, PTRHD1, RASA4B, MAGEA4, RNF10, HSP90AB1, LSM7, ATP5MC1, F2R, STN1, GRWD1, TMEM177, GTF2E2, METAP2, STMN1, PCED1A, JTB, ATG3, HEMK1, POLD4, SLC25A21, HADHB, AKAP8, SLC25A19,
COX8A, PPP1R35, SAFB, COX5B, CDKN1B, SGTA, ARFGAP2, BAG1, COA4, MLXIP, TMEM222, NDUFAF8, PMF1-BGLAP, RHOB, HOOK2, ATP5MC3, EXOSC5, EIF2B4, NUDCD3, ADGRG1, VPS39, ANXA8L1, MIEF2, COL4A2, SFSWAP,
PPM1A, NT5C, UBE2M, PRPF31, ASH2L, CDC42, EDARADD, MGME1, OSMR, RXRA, CENPM, WDR77, CDC20, CWC15, MRPL4, BTG3, MPC2, AAGAB, FES, LONP2, LANCL2, DGAT1, GEMIN7, MRRF, RNF41,
CD9, C12orf57, CKAP2L, RRM2, HMBS, USP24, WHR1, NDUFA11, USP11, ZW10, VDAC2, BORCS7, ZMYND19, ABHD16A, MKRN2, NPLOC4, ARF5, GOLGA7, RNF167, ERH, HIF1AN, CD70, SRSF5, CCDC167, NAPRT,
SERPINE1, RSPRY1, SCAND1, RTCB, ZMYM3, JOSD2, ZFAND5, WDR45, ANTKMT, GGA2, RTL10, MFAP5, PFN1, ZBTB25, DEF8, KLC4, MRPL57, MTPN, C11orf71, ITSN1, RUVBL1, POLR3K, RBM23, KLC1, GPR176,
MIS18A, TUBB4B, BRD7, MAPK7, MAPK6, LSM6, AKR7A2, BDH1, ARPIN-AP3S2, NUDT16L1, NAGA, RMDN3, TBC1D5, SAMD4A, HSPD1, SPPL3, PDGFA, DHX33, FAAP100, HMGN1, DOLPP1, ILK, CDC42EP4, RPE, CLPTM1L,
DDAH2, GPATCH4, NELFE, RNF5, FSTL1, OXCT1, PSMB8, SLC25A17, EPDR1, SS18L1, NCS1, SERPING1, C1orf53, PSMB5, DCAF11, PNPO, HLA-E, APPBP2, TPD52, MLF2, CAV1, UBB, CCDC97, RPS6KB2, MLST8,
PRKD2, C1QTNF12, KCNH8, ZNF511, MAN1B1, RANBP1, ZNF189, CHAMP1, HAGH, MRPL52, GPS1, ANXA2, CSDC2, AURKC, PIGS, EIF2S1, ZCCHC17, CHMP7, GPX1, MAGEA12, PHF1, MAT2A, TEAD1, NOL12, TBPL1,
CENPU, POTEF, ASS1, SHISA4, SIRPA, GCFC2, PARL, PGRMC1, TSR2, CCNK, GNB5, SYDE1, GINS2, CKAP4, FANCA, RPAP1, PARD3, PRKCSH, CIAO2B, HSPBP1, GATAD2A, NFIB, TEX30, PTPN2, INO80E,
LOC102724023, PIGH, PSMA1, HPCAL1, PTMA, RAB14, CBX7, ARHGEF10, CCNI, NDUFA2, SMARCD2, HMGB2, AAMP, VPS35L, CYTH2, STK11IP, SCO2, STX18, TEAD4, BTRC, YTHDF1, INAFM2, FIS1, TPI1, KIAA0319L,
WDR3, MAZ, KANSL2, KRI1, FASTKD4, SACS, PAIP2, ACYP2, TSR1, CHST14, MYEOV, DPH2, RAB8A, RBM18, SERTAD1, NPM1, CPSF7, WSB1, IDH3A, CSTF2T, TEDC2, TMEM200C, RAB1B, EFEMP1, CDC25C,
XPNPEP1, PEX16, GSTM3, PRKRIP1, PLK2, CARD16, SP3, B3GALT6, PRPF40B, SNRPA, CTNNBIP1, CIB1, ENSA, TWNK, MFAP2, BFAR, CNPPD1, SRPX, TRA2A, NUCKS1, AP4B1, TMEM132A, PHPT1, ZNF22, RGS19,
SETMAR, DHX37, RRAS, UCK1, GBE1, NOTCH3, PMVK, TNNT2, HMG20B, CLIC1, NARS2, COX7A2, SYTL1, ANKRD11, STX4, MBTPS1, FANCC, HNRNPC, MED10, ZNF771, EEF1AKMT2, SUMO4, PPIF, BACE2, ARPC2,
LGALS1, DDA1, DCUN1D2, MRPL37, METRNL, RAPGEF1, DPY19L1, DNAJB6, DDTL, RETREG3, PPP6R2, R3HDM1, SZRD1, MYO10, TFCP2, OSER1, CALB2, PTTG1, NBDY, URGCP-MRPS24, ABHD17B, ARMC7, FLOT1, NAA38, TBC1D25,
NFE2L1, CDS2, TOX4, NUTF2, RAI1, CLK3, RNF31, SYVN1, ANAPC11, TCTA, SDHB, USP47, PTBP3, RPRD1A, ZC3H8, TBC1D20, RBM3, CKLF-CMTM1, KMT5A, KCTD9, WDR76, CNOT2, MAIP1, GET3, TMEM268,
NHP2, SNRPG, TMEM245, AP3S1, HSPA4, ARHGAP29, CIRBP, MCM3, NXT1, RNF24, GRID1, SNRPB, LGALSL, PSRC1, CRLS1, SPACA6, NADK2, WIPF2, SREBF2, DNAJC5, NUSAP1, CTU2, JPT1, VPS28, EPS8L2,
RGS10, ALDH3A2, TFG, NSD2, YWHAH, USP32, IMPA2, NIPA1, MTFR1L, TERF2IP, COG8, ZMAT2, LSM4, GPAA1, ALDH3B1, CYCS, NRDC, NACC2, NDUFB8, TMEM205, BLMH, KRT81, PHF19, MAVS, BMP4,
MED12, PPM1G, MED30, VPS33B, MDP1, SNRPC, PYM1, ENO1, CENPF, TFAM, MAGEA1, REXO4, EHD2, AP1G1, CD2BP2, RMI2, DECR1, MITD1, DCTN2, CTIF, CHAC1, ZNF3, HMMR, CCT3, RHOQ,
PSMD4, VPS26B, BCKDHA, C6orf62, WDR18, MECP2, GAA, MTLN, FUZ, P3H4, PLEKHG2, DCP1B, NUBP2, AOPEP, B4GAT1, PPP2R2D, ACTR1B, DPAGT1, USF2, DUS3L, PIGX, RANBP9, EWSR1, CCDC22, DMAC1,
PRRC2A, ZNF830, SKIL, HNRNPUL2, PVR, MIEN1, CREB1, CSDE1, CSNK1G1, ZNF532, MRPL16, FEM1C, STOML2, P3H3, UQCRC1, CEP89, BATF3, NAA40, CLDN4, TSPYL2, C5orf22, RAD51D, POLR2E, ZNF609, CTR9,
IREB2, SSBP3, COTL1, CASK, SRD5A1, CERS2, PPP6C, RPGRIP1L, POLA2, STUB1, CLPB, ALKBH6, NINJ1, NDUFB11, PLXNA3, DDX41, RAN, HNRNPM, NUP214, SLC2A1, CISD3, PITX1, RIPOR2, SPOUT1, KLHL18,
MRGBP, RNF213, HAUS1, MTHFD1L, DERPC, PPIH, AMFR, TMSB4X, CDC42SE1, KLHL17, MDH2, MMS19, NOL3, SRGAP2, MPP2, ARHGEF17, VPS36, NIT2, FBXO21, MYBBP1A, SLX1B, CYTH3, MCM8, TTC31, DHX8,
ARL2BP, SLC20A2, TNRC6B, GRK3, PAWR, APBB1, MGAT5, IRF2BPL, EARS2, MRAS, PROC, GNG4, PCNT, POMZP3, UCKL1, METTL1, WRNIP1, MRPL19, CDC50A, PTPRG, MRPS34, MYCBP2, SDHAF3, SRPK1, SUMO2,
CAPZA1, ATP6V0C, DDX55, CRELD1, COX6A1, CHKB, TTF1, HIBADH, C1orf216, PITPNM1, ATF4, TMED9, KIF20B, SNRNP25, WDR62, PRKAR1A, TMEM141, SART1, CCDC28A, RNF181, NUP160, PRKD3, EGFL8, SPC25, ARPC4-TTLL3,
CALR, TEAD3, TXLNA, PRDX1, PRKCH, TMEM120B, DCP2, SKA3, PSMD2, ZNF664, SUPT4H1, PPP1R14B, NGDN, LMAN2, NOMO1, ARL4D, FBXO7, DDRGK1, MRPS18A, ARHGEF39, LUC7L, VKORC1L1, EIF2D, NOL10, RPSA,
SLC9D1, ZNF707, NSMCE3, G3BP1, EDF1, EIF2A, CKB, RYK, EPB41L4B, MXI1, CCDC74B, PUM1, DTX2, TXNDC11, BPTF, BUD23, GLI2, PJA1, POLR2J, UQCC2, SLC39A4, LCTL, UBE2L6, SELENOT, MKRN1,
UBXN1, TIPE1, TBC1D1, HCCS, TIMM13, TRPT1, RPTOR, FITM2, SEC23B, PKN2, ARMC8, CNOT8, OSBPL3, URB2, TIMM17B, DOCK1, THY1, TRIM14, UQCRQ, MGRN1, BCLAF1, REEP4, GTPBP4, NR3C1, TMEM43,
RPL10L, WIPI2, NDUFB3, MAF1, MTHFD2, ACTR5, MRPL20, SRP19, REXO5, TOR2A, UPF1, C17orf58, AURKA, SMARCC1, DCBLD1, WDR11, YBX1, WDR26, TCF7L1, SART3, SNTA1, AKR1B1, TYRO3, FAM168B, SMC6,
LRRC59, C1GALT1, SFR1, CREBBP, CSRNP1, ACBD5, METTL6, MDFIC, WBP1, HRCT1, PPIL3, EIF3B, EFCAB14, TTI1, RRAS2, TSPAN6, EHD3, CBX2, NEDD8, ZNF71, RAD51, MCM6, URB1, GALNT17, ATOX1,
DIMT1, ERGIC1, YWHAQ, S100A11, TEAD2, SMAGP, LY6E, SRXN1, KPTN, AKAP10, DYNLL1, DDX6, ZNHIT2, HAUS2, COG4, POLDIP2, CRADD, GYG1, LRRC41, XRCC6, CTPS1, FEM1B, VPS72, MCM7, MAPKAPK5,
LGI2, ZNF74, TFPI, SLC1A4, EHMT1, TYSND1, ESYT2, TOMM34, SLC22A17, SERPINE2, PPP2CB, ARSI, GOLPH3L, ZMAT5, CERCAM, PLGRKT, RFX5, HAX1, PPAN-P2RY11, SIN3B, PPP2R2A, TAF12, SLC61A1, TXNRD1, FOXS1,
ATRIP, RAB11FIP5, LPCAT3, MSI2, C16orf95, GOT2, CHCHD5, ZSCAN9, TPRA1, PTGES2, GADD45GIP1, FBXO42, SLC19A1, PFDN5, PCBD2, ALG2, VAMP7, TMEM254, ERI1, RAD17, WNT5A, DNMT1, UBAP2L, SUGCT, POLR1B,
UBE4B, POLR3D, SYNJ2BP, EPS15, RBL1, LOXL4, ZNF106, TINF2, UXT, NDUFA10, SLC40A1, COL5A1, HOMER2, ZNF143, EPHB4, SMU1, PIH1D1, TYK2, PLEKHA1, NPDC1, LRR1, RBM8A, PLPP3, SOD1, CLPP,
MRPL23, GKN1, MEX3A, SHMT2, MUS81, PDZD2, COMMD5, MDK, CYP26B1, COL8A1, ABT1, SLC25A28, FAHD2A, CEP57, FKBP4, TUBB, PIGT, MRPL10, REST, AVEN, ZBTB26, CALU, CCZ1B, PAPSS2, UBXN11,
SPTB, TMEM120A, EIF3I, KLHL36, SNW1, NDEL1, USP19, CYP24A1, PRXL2B, PQBP1, USP28, VAMP5, SMC3, ITPKA, CAMSAP2, GSE1, PCF11, SDHAF1, MICOS13, CHCHD2, MXRA8, CDC42SE2, MLLT1, DNMBP, TAC4,
PLIN3, SLC27A5, LMTK2, MRPL44, HERC4, PHF10, IFRD1, THUMPD3, TMA16, KBTBD4, TMX2, MN1, DNM2, KIF15, LRP12, IRF2BP1, SGMS1, CYB5D2, BMS1, FOXF2, PCBD1, KCNG1, SHARPIN, SYCE1L, BIK,
TRIP13, PLCD1, STARD3, LARP6, KCNJ3, PURA, NDUFS8, LAMTOR5, RPN1, ETNK2, MYADM, UNKL, ZMYND11, STAT2, HNRNPA2B1, VPS33A, ATG7, FHL2, MRPL43, EIF4ENIF1, ERI3, SRSF3, TRIP11, SND1, ARHGAP19,
CDIPT, INPP4A, ZNF428, MTHFSD, EFEMP2, CTSB, MINDY4, PARD6G, RPP25L, ILF2, DSE, ZNF766, TRAK1, DTX3, GLTP, ERP44, BRIX1, FSD1, SCYL3, ZFPL1, MMP23B, LAMTOR3, CHMP5, CPNE3, NRBF2,
WDR4, DNAL4, RAB5IF, CUL4B, TRAPPC6A, RPS5, PTGR1, PSMD7, BLZF1

Link: https://pubchem.ncbi.nlm.nih.gov/compound/24894053
